# Pexidartinib (hydrochloride)_SW480

Organism: Homo sapiens
Source: Harmonizome dataset Tahoe Therapeutics Tahoe 100M Perturbation Atlas
Set type: drug perturbation
Association: gene-drug perturbation associations by differential expression of gene following drug perturbation
Measurement: gene expression by RNA-seq

Pexidartinib (hydrochloride) perturbation in SW480 cell line (Tahoe Therapeutics)

Increased expression (100):
ROBO2, NKD1, WWOX, ROBO1, ITPR2, HSP90AA1, GBE1, MAML2, SEMA3A, SNTB1, MACC1, CENPF, NAV2, RUNX1, RAD51B, RPS2, DSPP, IMMP2L, CD46, ADGRL2, HSPD1, MKI67, PGK1, MGAT5, LDHA,
PDE4D, ZBTB20, PTPN14, SLC2A1, HUWE1, DCBLD2, PRELID2, TNS3, ATXN1, AOPEP, EXOC4, MYCBP2, RACK1, TOP2A, CDKAL1, ECT2, NCEH1, GRIK5, ACTG1, EGR1, EFNB2, PAICS, ANLN, MAN1A1, TMEM123,
TBC1D5, LPP, TAS2R14, SET, ANK3, DST, LRBA, BMP5, RPS12, RFX3, SMYD3, SMOC2, ARID1B, CEMIP, RASSF6, YWHAZ, RSRC2, PHF14, CCT6A, NFAT5, WDFY2, FOXP1, SF3B1, WNK1, ARGLU1,
HS3ST5, KLF6, NIPBL, BRWD3, CCSER1, PCCA, MBD5, CDK6, CCDC88A, RBM26, SYT1, FYN, PRPF8, FLNA, UTRN, PROX1, AIG1, SMARCA5, TGFBR2, CAPRIN1, CDH13, FAT1, PCLO, BHLHE40, MBNL1

Decreased expression (100):
PTMA GAPDH AHNAK TMSB10 RPS27A UBC TPT1 RPS6 AKAP12 HSP90B1 SLC2A3 HSPA5 CANX SLC5A3 FLNB EIF4A1 GOLGA4 RPS13 RPS24 ENO1 RPL36A RPS5 RPLP2 RPL23 CTNNA1
PKM HSP90AB1 SLC1A5 ANO1 OGA VMP1 RPS23 RPS21 RPS19 LRPPRC SLC38A2 PCBP2 RPL7A RPL8 SRPK2 ZFP36L1 GLG1 RPS11 S100A10 SETD5 ASH1L RPS25 RPL19 FTL RPS15
TAF15 RPL31 ZMYND8 H1-0 LIMS1 VIM NKTR KRT8 ZCCHC7 SDC4 MRPS6 HSPA9 CHCHD2 P4HB WASF2 GCC2 RABGEF1 NUFIP2 SPDYA TBC1D8 ATP1B3 COG5 WSB1 NUCKS1 RHOA
ANKRD11 ATP5F1B HERC4 RPL28 PERP TAF1D UBE3C RPS10 CALM2 POLR2A ZFAND3 MARK3 MTHFD1L RPL5 HDLBP APLP2 PDE8A EIF4A2 P4HA1 CHD4 NPM1 FNDC3B RBM6 RPS29 RHEB
